Organism: Homo sapiens
Source: Harmonizome dataset Tahoe Therapeutics Tahoe 100M Perturbation Atlas
Set type: drug perturbation
Association: gene-drug perturbation associations by differential expression of gene following drug perturbation
Measurement: gene expression by RNA-seq

Increased expression (100):
EEF2 HDAC9 HNRNPA1 NFAT5 NONO AMOTL2 ZFAND3 ENO2 FOXP1 NAV2 PLXNA1 MYH9 TSC22D1 IGF2 PTPRF RPS3 KMT2D FLNA AKAP12 XKR6 SEPTIN9 ARID1A RPS10 MAP4K4 FBLN2
DNMT3A TCF7L2 CSNK1A1 CCNY SUPT6H PABPC1 YWHAB N4BP2L2 PTPRG PPP1R15A PRRC2A SBNO1 SETX PUM1 SRSF5 VEGFA MACF1 PLK2 PDGFC FER1L6 USP25 HNRNPH1 BPTF TMEM131 CEP250
HGS CEP112 FN1 TACC2 ARHGAP25 KLC1 PDE4D CALR HUWE1 SPTBN1 RNF19A BNIP3L KPNA4 MKI67 TPI1 SPTAN1 IGFBP3 JUN MT2A YLPM1 ATXN1 FMNL2 PDS5B KMT2E UBE2E1
SFSWAP GALNT5 PITPNB WAC TM4SF1 IRS1 RBMX CDK5RAP2 RAB27B CCDC12 TOB1 RASSF8 WSB1 HIRA MRTFA RNASE12 ALDH1A2 LUC7L2 RBM6 SETD5 VPS13C RPL30 FUS KDM4B PTK2

Decreased expression (100):
GAPDH AHNAK SCD HSPA5 ERO1A PTMA CPED1 RPS6 NBEA GOLGA4 INPP4B S100A6 PGK1 HSPD1 CACNB4 RPLP1 ITGB1 LDHA MINDY2 HSP90AA1 PKM B3GALT1 GBE1 NFIA RBM39
CALM2 TMSB4X CCND1 ADAM10 LCORL FLNB RPL13A NAP1L1 TTC28 PNISR EIF4A2 ROCK1 EEF1A1 DLG1 IMMP2L VCL PDE4B RBPJ RPL4 TMEM135 RPL19 RTN4 KPNB1 SENP6 TPT1
NBAS TCF12 STAT1 SMNDC1 RPS25 USP3 RPL31 CAMKMT LRPPRC FHIT RBM25 RPL28 ZMYM2 RPS19 ANKRD12 ACTG1 KDM3A NAMPT AGAP1 RPL35A GLS2 SLC38A2 SLC1A3 RPL34 PUM2
TBC1D22A MYOF MORF4L2 SQSTM1 GNAS CALU METTL15 PICALM COG5 PTGES3 ENO1 RRBP1 TAS2R14 TNFRSF11B MAP4K5 SMC5 PRRC1 MATR3 SEC24D ASPH CDC73 MXI1 CAMK1D ZC3H13 CDKAL1

Gene set: Triamcinolone_SNU-1
Triamcinolone perturbation in SNU-1 cell line (Tahoe Therapeutics)
